BRD-K01757377
Homo sapiens, Harmonizome dataset LINCS L1000 CMAP Chemical Perturbation Consensus Signatures

Set type: small molecule perturbation
Association: gene-small molecule associations by differential expression of gene following small molecule perturbation
Measurement: gene expression by L1000 assay

Increased expression (63):
PAICS CASK PHKG2 DDX39A ANOS1 CHAT EIF1AY CHI3L2 BUB1B LOC283683 CD177 CH25H MS4A12 NDNF FGFR2 DPEP3 PPAT FRYL SEL1L3 CARS2 ATP2C2 ENTPD5 NLGN4Y RPL39L PLA2G10
MYH11 SLC6A15 NFATC2IP MARCHF3 TRIP13 RPS4Y1 TAL1 MTHFD2 POLR2B KCNH2 KCTD12 SLC39A8 CRACDL APOO MMP16 INSRR NOX1 MAGEH1 AQP8 CDK5RAP2 GUCA2B USP9Y ARHGAP44 NLGN3 DDX3Y
TMEM87A NEDD4L CHSY1 NEO1 ASPHD1 CHIT1 CES1 FAM90A1 CHERP MSI1 ABCA3 BCAS1 PCDH9

Decreased expression (54):
PCBD1, PAK4, TLR4, XIC, MTARC1, CDC42EP2, ITFG1, PSG2, APOL6, PCSK2, ATP1B1, PSG3, SRC, RHOT1, SLFN12, GRIN1, ARHGAP26, RGS4, ANKRD28, PLSCR3, CACNB3, KDM5C, SIM1, FLCN, DLGAP2,
CRTC1, SHFL, NUDT7, TSPAN14, SLC27A3, PSMD4, DUOX2, SPHK2, SOCS7, ZNF574, SCGB1D2, POLR1C, BMAL2, ATP2B2, AAK1, FURIN, DLGAP4, DKK1, TFAP4, FMNL1, PRKAR1B, PLEKHM2, PSG5, ETV7, ZSCAN9,
SH3BP1, PPM1D, TIMM22, HPCAL4
